Gene list: CPC007 A549 24H-stock1s-53863-10.0
Species: Homo sapiens
Database: Enrichr library LINCS L1000 Chem Pert
Set type: genes differentially expressed after treatment with a drug or compound
Resource: https://clue.io/

Up-regulated or higher (94):
- ABCB6 (ATP binding cassette subfamily B member 6 (LAN blood group))
- ABCF2 (ATP binding cassette subfamily F member 2)
- ADM (adrenomedullin)
- AKR1B1 (aldo-keto reductase family 1 member B)
- ALX3 (ALX homeobox 3)
- AMDHD2 (amidohydrolase domain containing 2)
- AP1M2 (adaptor related protein complex 1 subunit mu 2)
- APBB2 (amyloid beta precursor protein binding family B member 2)
- AQP1 (aquaporin 1 (Colton blood group))
- ARHGAP19 (Rho GTPase activating protein 19)
- ARHGAP25 (Rho GTPase activating protein 25)
- ART3 (ADP-ribosyltransferase 3 (inactive))
- ASMTL (acetylserotonin O-methyltransferase like)
- ATP2B1 (ATPase plasma membrane Ca2+ transporting 1)
- ATXN2L (ataxin 2 like)
- BCR (BCR activator of RhoGEF and GTPase)
- BHLHE40 (basic helix-loop-helix family member e40)
- BTN2A2 (butyrophilin subfamily 2 member A2)
- CA4 (carbonic anhydrase 4)
- CAP2 (cyclase associated actin cytoskeleton regulatory protein 2)
- CAPG (capping actin protein, gelsolin like)
- CARMIL1 (capping protein regulator and myosin 1 linker 1)
- CAV1 (caveolin 1)
- CCR9 (C-C motif chemokine receptor 9)
- CDC40 (cell division cycle 40)
- CEBPE (CCAAT enhancer binding protein epsilon)
- CEP131 (centrosomal protein 131)
- CHRNG (cholinergic receptor nicotinic gamma subunit)
- CLDN7 (claudin 7)
- COMMD8 (COMM domain containing 8)
- CYP3A43 (cytochrome P450 family 3 subfamily A member 43)
- DICER1 (dicer 1, ribonuclease III)
- EMC7 (ER membrane protein complex subunit 7)
- ENDOU (endonuclease, poly(U) specific)
- FAM149B1 (family with sequence similarity 149 member B1)
- FAM153A (family with sequence similarity 153 member A)
- FGF5 (fibroblast growth factor 5)
- GNA15 (G protein subunit alpha 15)
- GPATCH1 (G-patch domain containing 1)
- GTF3C2 (general transcription factor IIIC subunit 2)
- HDAC6 (histone deacetylase 6)
- HEBP1 (heme binding protein 1)
- HLF (HLF transcription factor, PAR bZIP family member)
- HLTF (helicase like transcription factor)
- HSPG2 (heparan sulfate proteoglycan 2)
- HUS1 (HUS1 checkpoint clamp component)
- JPT2 (Jupiter microtubule associated homolog 2)
- KIF2C (kinesin family member 2C)
- KNL1 (kinetochore scaffold 1)
- LEPR (leptin receptor)
- NALF1 (NALCN channel auxiliary factor 1)
- NPAS2 (neuronal PAS domain protein 2)
- NPC1 (NPC intracellular cholesterol transporter 1)
- NR3C1 (nuclear receptor subfamily 3 group C member 1)
- NUDT21 (nudix hydrolase 21)
- PHKB (phosphorylase kinase regulatory subunit beta)
- PIH1D1 (PIH1 domain containing 1)
- PKLR (pyruvate kinase L/R)
- POLR1HASP (POLR1H antisense, pseudogene)
- PPP1R12B (protein phosphatase 1 regulatory subunit 12B)
- PRAF2 (PRA1 domain family member 2)
- PRPF18 (pre-mRNA processing factor 18)
- PRX (periaxin)
- PSMD4 (proteasome 26S subunit ubiquitin receptor, non-ATPase 4)
- PTPN1 (protein tyrosine phosphatase non-receptor type 1)
- PTPN21 (protein tyrosine phosphatase non-receptor type 21)
- RAE1 (ribonucleic acid export 1)
- RFPL2 (ret finger protein like 2)
- RFX1 (regulatory factor X1)
- RTN2 (reticulon 2)
- SEC22B (SEC22 homolog B, vesicle trafficking protein)
- SH3BP5 (SH3 domain binding protein 5)
- SLC27A3 (solute carrier family 27 member 3)
- SLC5A6 (solute carrier family 5 member 6)
- SPINK2 (serine peptidase inhibitor Kazal type 2)
- SPPL2B (signal peptide peptidase like 2B)
- SYK (spleen associated tyrosine kinase)
- TADA3 (transcriptional adaptor 3)
- TAF6 (TATA-box binding protein associated factor 6)
- XBP1 (X-box binding protein 1)
- ZNF839 (zinc finger protein 839)
- ZNF84 (zinc finger protein 84)
- ZNF862 (zinc finger protein 862)
- ZNF93 (zinc finger protein 93)
- ZNHIT1 (zinc finger HIT-type containing 1)
- ZNRF4 (zinc and ring finger 4)
- ZP2 (zona pellucida glycoprotein 2)
- ZPBP (zona pellucida binding protein)
- ZRSR2 (zinc finger CCCH-type, RNA binding motif and serine/arginine rich 2)
- ZSCAN12 (zinc finger and SCAN domain containing 12)
- ZSCAN16 (zinc finger and SCAN domain containing 16)
- ZSCAN32 (zinc finger and SCAN domain containing 32)
- ZYX (zyxin)
- ZZEF1 (zinc finger ZZ-type and EF-hand domain containing 1)

Down-regulated or lower (109):
- ZXDB (zinc finger X-linked duplicated B)
- CRB1 (crumbs cell polarity complex component 1)
- GINS2 (GINS complex subunit 2)
- NOX1 (NADPH oxidase 1)
- EPCAM (epithelial cell adhesion molecule)
- EFCAB11 (EF-hand calcium binding domain 11)
- ALDH3B1 (aldehyde dehydrogenase 3 family member B1)
- CASKIN2 (CASK interacting protein 2)
- FUBP1 (far upstream element binding protein 1)
- CLBA1 (clathrin binding box of aftiphilin containing 1)
- CCDC144A (coiled-coil domain containing 144A)
- CD40 (CD40 molecule)
- TMEM109 (transmembrane protein 109)
- GPR135 (G protein-coupled receptor 135)
- CALM1 (calmodulin 1)
- ACO2 (aconitase 2)
- CREBBP (CREB binding lysine acetyltransferase)
- GBE1 (1,4-alpha-glucan branching enzyme 1)
- CD8B (CD8 subunit beta)
- GART (phosphoribosylglycinamide formyltransferase, phosphoribosylglycinamide synthetase, phosphoribosylaminoimidazole synthetase)
- ANKRD12 (ankyrin repeat domain 12)
- GJB3 (gap junction protein beta 3)
- HBB (hemoglobin subunit beta)
- RPAP1 (RNA polymerase II associated protein 1)
- LRRC41 (leucine rich repeat containing 41)
- CLN3 (CLN3 lysosomal/endosomal transmembrane protein, battenin)
- WASF3 (WASP family member 3)
- COLGALT2 (collagen beta(1-O)galactosyltransferase 2)
- ADGRB3 (adhesion G protein-coupled receptor B3)
- NTRK2 (neurotrophic receptor tyrosine kinase 2)
- NR2C2 (nuclear receptor subfamily 2 group C member 2)
- CLEC7A (C-type lectin domain containing 7A)
- RTN3 (reticulon 3)
- ABCC3 (ATP binding cassette subfamily C member 3)
- DYNC1LI2 (dynein cytoplasmic 1 light intermediate chain 2)
- HSPA1A (heat shock protein family A (Hsp70) member 1A)
- CTTN (cortactin)
- CCZ1 (CCZ1 vacuolar protein trafficking and biogenesis associated)
- GRM1 (glutamate metabotropic receptor 1)
- CUL5 (cullin 5)
- BIN3-IT1 (BIN3 intronic transcript 1)
- FERMT2 (FERM domain containing kindlin 2)
- ACTB (actin beta)
- HLA-DRA (major histocompatibility complex, class II, DR alpha)
- DHTKD1 (dehydrogenase E1 and transketolase domain containing 1)
- NOC2L (NOC2 like nucleolar associated transcriptional repressor)
- EMX1 (empty spiracles homeobox 1)
- ELAVL4 (ELAV like RNA binding protein 4)
- ARHGAP12 (Rho GTPase activating protein 12)
- LBR (lamin B receptor)
- ASCL1 (achaete-scute family bHLH transcription factor 1)
- DHX9 (DExH-box helicase 9)
- PPP1R14D (protein phosphatase 1 regulatory inhibitor subunit 14D)
- DECR1 (2,4-dienoyl-CoA reductase 1)
- CASP10 (caspase 10)
- AASS (aminoadipate-semialdehyde synthase)
- CHL1 (cell adhesion molecule L1 like)
- CDC14B (cell division cycle 14B)
- ADCY9 (adenylate cyclase 9)
- CD81 (CD81 molecule)
- DUSP3 (dual specificity phosphatase 3)
- NR2E1 (nuclear receptor subfamily 2 group E member 1)
- C14orf93 (chromosome 14 open reading frame 93)
- HDAC4 (histone deacetylase 4)
- TMEM230 (transmembrane protein 230)
- AOX1 (aldehyde oxidase 1)
- APOOL (apolipoprotein O like)
- APMAP (adipocyte plasma membrane associated protein)
- LSM14A (LSM14A mRNA processing body assembly factor)
- BABAM2 (BRISC and BRCA1 A complex member 2)
- CLOCK (clock circadian regulator)
- EIF1AX (eukaryotic translation initiation factor 1A X-linked)
- CAPN3 (calpain 3)
- EPAS1 (endothelial PAS domain protein 1)
- TMCO1 (transmembrane and coiled-coil domains 1)
- CWH43 (cell wall biogenesis 43 C-terminal homolog)
- PGGHG (protein-glucosylgalactosylhydroxylysine glucosidase)
- GNG5 (G protein subunit gamma 5)
- DNAH17 (dynein axonemal heavy chain 17)
- ZWINT (ZW10 interacting kinetochore protein)
- PSMB10 (proteasome 20S subunit beta 10)
- AP3S2 (adaptor related protein complex 3 subunit sigma 2)
- CCL18 (C-C motif chemokine ligand 18)
- PMAIP1 (phorbol-12-myristate-13-acetate-induced protein 1)
- B3GNT3 (UDP-GlcNAc:betaGal beta-1,3-N-acetylglucosaminyltransferase 3)
- ZXDC (ZXD family zinc finger C)
- CCNL2 (cyclin L2)
- DSCR4 (Down syndrome critical region 4)
- CLEC5A (C-type lectin domain containing 5A)
- ZWILCH (zwilch kinetochore protein)
- EP300 (EP300 lysine acetyltransferase)
- ATF4 (activating transcription factor 4)
- CTAG2 (cancer/testis antigen 2)
- PROS1 (protein S)
- TAPBPL (TAP binding protein like)
- MAPKBP1 (mitogen-activated protein kinase binding protein 1)
- ATXN7L1 (ataxin 7 like 1)
- AKT1 (AKT serine/threonine kinase 1)
- ARHGAP33 (Rho GTPase activating protein 33)
- TM9SF3 (transmembrane 9 superfamily member 3)
- TWF2 (twinfilin actin binding protein 2)
- TMEM97 (transmembrane protein 97)
- ABCG1 (ATP binding cassette subfamily G member 1)
- ATP2A2 (ATPase sarcoplasmic/endoplasmic reticulum Ca2+ transporting 2)
- CD55 (CD55 molecule (Cromer blood group))
- TBC1D31 (TBC1 domain family member 31)
- EIF5A (eukaryotic translation initiation factor 5A)
- AICDA (activation induced cytidine deaminase)
- CCT8L2 (chaperonin containing TCP1 subunit 8 like 2)
